# riluzole-4689

Organism: Homo sapiens
Source: Harmonizome dataset CMAP Signatures of Differentially Expressed Genes for Small Molecules
Set type: small molecule perturbation
Association: gene-small molecule associations by differential expression of gene following small molecule perturbation
Measurement: gene expression by microarray

Increased expression (99):
SCN10A, PRDM2, PCSK7, PMS2P3, ICOSLG, XRCC6, RALGPS2, HSPA6, MEGF8, DMTN, LOC644450, RO60, SERHL2, PVR, C2orf72, SERPINI1, EPHB2, PLEKHS1, LAMP1, SMARCD3, TAOK1, SPRY4, BRINP2, WIPI2, KLF2,
SCD5, PLD2, TESC, TEP1, TUBA3C, ALDH3A1, ALPG, TOP3B, H3C6, TRIM15, YTHDC2, PHF20, NR3C1, BLTP3B, SIDT2, RHAG, ANP32A-IT1, GRIP2, RAB3B, GRB10, ZFP37, NFKBIL1, GRK5, PLA2G4C, CAMK4,
PCDHB13, NFATC3, NPR2, AKAP8L, ABCB6, RMND5A, GABRA2, BMP1, APOLD1, LRRN3, GIT2, RND1, ADGRG2, SRSF6, ANGEL2, PARD6B, ZNF287, MUC6, LAIR1, SCRN3, ERO1B, PPIP5K1, CTBP2, DFFB, MAK,
ABCB9, IL5RA, CFAP45, PAOX, DNM3, LAMC2, LLPH, FCN1, FRMD4A, SAP30, SCAND2P, FAM149A, LARP7, TFEB, DENND2B, ADM, CFHR4, MCAM, RNF122, PALM, TYRP1, AMACR, NPY4R, AQP3

Decreased expression (97):
- FOXRED2 (FAD dependent oxidoreductase domain containing 2)
- PDP1 (pyruvate dehydrogenase phosphatase catalytic subunit 1)
- NECAB3 (N-terminal EF-hand calcium binding protein 3)
- RNF126P1 (ring finger protein 126 pseudogene 1)
- KCNMB3 (potassium calcium-activated channel subfamily M regulatory beta subunit 3)
- ASAP1-IT1 (ASAP1 intronic transcript 1)
- LIME1 (Lck interacting transmembrane adaptor 1)
- DNALI1 (dynein axonemal light intermediate chain 1)
- NPM3 (nucleophosmin/nucleoplasmin 3)
- TMC5 (transmembrane channel like 5)
- PRSS53 (serine protease 53)
- PKD1L1-AS1 (PKD1L1 antisense RNA 1)
- VIM (vimentin)
- CLIC2 (CLIC family member 2)
- DTX4 (deltex E3 ubiquitin ligase 4)
- LHX6 (LIM homeobox 6)
- GNG4 (G protein subunit gamma 4)
- SEMA4D (semaphorin 4D)
- JADE3 (jade family PHD finger 3)
- CD2AP (CD2 associated protein)
- CRABP1 (cellular retinoic acid binding protein 1)
- TMEM212 (transmembrane protein 212)
- PLA2G15 (phospholipase A2 group XV)
- A4GALT (alpha 1,4-galactosyltransferase (P1PK blood group))
- LRRC20 (leucine rich repeat containing 20)
- CD3D (CD3 delta subunit of T-cell receptor complex)
- GTF2A1 (general transcription factor IIA subunit 1)
- SAMD9 (sterile alpha motif domain containing 9)
- USB1 (U6 snRNA biogenesis phosphodiesterase 1)
- ZNF350 (zinc finger protein 350)
- CRYGC (crystallin gamma C)
- TUT1 (terminal uridylyl transferase 1, U6 snRNA-specific)
- KIAA0894
- ZNF665 (zinc finger protein 665)
- BGLAP (bone gamma-carboxyglutamate protein)
- LOC257152
- ZNF446 (zinc finger protein 446)
- SPRY2 (sprouty RTK signaling antagonist 2)
- NEUROD1 (neuronal differentiation 1)
- HLA-J (major histocompatibility complex, class I, J (pseudogene))
- CRIP1 (cysteine rich protein 1)
- INF2 (inverted formin 2)
- SPRR2B (small proline rich protein 2B)
- PTPRCAP (protein tyrosine phosphatase receptor type C associated protein)
- MUC3B (mucin 3B, cell surface associated)
- RELB (RELB proto-oncogene, NF-kB subunit)
- VASH1 (vasohibin 1)
- LOC202181
- LIN7A (lin-7 cell polarity scaffold A)
- CORT (cortistatin)
- ACSL4 (acyl-CoA synthetase long chain family member 4)
- OR7E156P (olfactory receptor family 7 subfamily E member 156 pseudogene)
- LRRC37A2 (leucine rich repeat containing 37 member A2)
- PRKACG (protein kinase cAMP-activated catalytic subunit gamma)
- NPFFR1 (neuropeptide FF receptor 1)
- CYP4F11 (cytochrome P450 family 4 subfamily F member 11)
- MAST3 (microtubule associated serine/threonine kinase 3)
- TUBB2B (tubulin beta 2B class IIb)
- SLC25A23 (solute carrier family 25 member 23)
- SNTA1 (syntrophin alpha 1)
- DOC2A (double C2 domain alpha)
- TAB1 (TGF-beta activated kinase 1 (MAP3K7) binding protein 1)
- MBL1P (mannose binding lectin 1, pseudogene)
- USP27X (ubiquitin specific peptidase 27 X-linked)
- PPP1R3C (protein phosphatase 1 regulatory subunit 3C)
- VASH2 (vasohibin 2)
- ENTPD5 (ectonucleoside triphosphate diphosphohydrolase 5)
- GLRA1 (glycine receptor alpha 1)
- ANKEF1 (ankyrin repeat and EF-hand domain containing 1)
- H2AC14 (H2A clustered histone 14)
- DRD1 (dopamine receptor D1)
- RAB3A (RAB3A, member RAS oncogene family)
- FBRS (fibrosin)
- MYLK (myosin light chain kinase)
- MTA2 (metastasis associated 1 family member 2)
- MRPL41 (mitochondrial ribosomal protein L41)
- MVP (major vault protein)
- ARHGEF17 (Rho guanine nucleotide exchange factor 17)
- FLJ21369
- MAPK12 (mitogen-activated protein kinase 12)
- CD79A (CD79a molecule)
- H1-3 (H1.3 linker histone, cluster member)
- VAX2 (ventral anterior homeobox 2)
- KBTBD11 (kelch repeat and BTB domain containing 11)
- ZNF37BP (zinc finger protein 37B, pseudogene)
- CCDC69 (coiled-coil domain containing 69)
- STAG3 (STAG3 cohesin complex component)
- PRB3 (proline rich protein BstNI subfamily 3)
- TMEM158 (transmembrane protein 158)
- CACNA1H (calcium voltage-gated channel subunit alpha1 H)
- RAB33B (RAB33B, member RAS oncogene family)
- DEF6 (DEF6 guanine nucleotide exchange factor)
- ATAD5 (ATPase family AAA domain containing 5)
- SPTLC3 (serine palmitoyltransferase long chain base subunit 3)
- H2AC16 (H2A clustered histone 16)
- RCN1 (reticulocalbin 1)
- TUBA3D (tubulin alpha 3d)
